Set: CRCGN012_HEPG2_24H:K12
Species: Homo sapiens
Database: Harmonizome dataset Carcinogenome Chemical Perturbation Carcinogenicity Signatures
Description: vorinostat 0.63 um perturbation at 24 h in HEPG2 (Carcinogenome)
Set type: small molecule perturbation
Association: gene-small molecule perturbation associations by differential expression of gene following small molecule perturbation
Measurement: gene expression by L1000 assay

Increased expression (124):
- UBE2L6 (ubiquitin conjugating enzyme E2 L6)
- CBR1 (carbonyl reductase 1)
- DNM1 (dynamin 1)
- FOXO4 (forkhead box O4)
- MLLT11 (MLLT11 transcription factor 7 cofactor)
- STIMATE (STIM activating enhancer)
- CIAO3 (cytosolic iron-sulfur assembly component 3)
- CSK (C-terminal Src kinase)
- CDPF1 (cysteine rich DPF motif domain containing 1)
- ALDOC (aldolase, fructose-bisphosphate C)
- MVP (major vault protein)
- TIMP2 (TIMP metallopeptidase inhibitor 2)
- ABHD6 (abhydrolase domain containing 6, acylglycerol lipase)
- POLD4 (DNA polymerase delta 4, accessory subunit)
- DRAP1 (DR1 associated protein 1)
- AMDHD2 (amidohydrolase domain containing 2)
- MYC (MYC proto-oncogene, bHLH transcription factor)
- H2BC12 (H2B clustered histone 12)
- ST3GAL5 (ST3 beta-galactoside alpha-2,3-sialyltransferase 5)
- ADGRE5 (adhesion G protein-coupled receptor E5)
- CHN1 (chimerin 1)
- NPDC1 (neural proliferation, differentiation and control 1)
- HMG20B (high mobility group 20B)
- NOTCH1 (notch receptor 1)
- DFFA (DNA fragmentation factor subunit alpha)
- PLA2G15 (phospholipase A2 group XV)
- CCP110 (centriolar coiled-coil protein 110)
- FAT1 (FAT atypical cadherin 1)
- GNAI2 (G protein subunit alpha i2)
- NUCB2 (nucleobindin 2)
- CHMP6 (charged multivesicular body protein 6)
- ABHD4 (abhydrolase domain containing 4, N-acyl phospholipase B)
- NUDT9 (nudix hydrolase 9)
- TUBB6 (tubulin beta 6 class V)
- VGLL4 (vestigial like family member 4)
- DUSP6 (dual specificity phosphatase 6)
- NOSIP (nitric oxide synthase interacting protein)
- NCOA3 (nuclear receptor coactivator 3)
- SHC1 (SHC adaptor protein 1)
- FCHO1 (FCH and mu domain containing endocytic adaptor 1)
- ANO10 (anoctamin 10)
- TCEA2 (transcription elongation factor A2)
- DHRS7 (dehydrogenase/reductase 7)
- SKIC2 (SKI2 subunit of superkiller complex)
- STXBP1 (syntaxin binding protein 1)
- BNIP3L (BCL2 interacting protein 3 like)
- ARFIP2 (ARF interacting protein 2)
- UBQLN2 (ubiquilin 2)
- ADGRG1 (adhesion G protein-coupled receptor G1)
- XPNPEP1 (X-prolyl aminopeptidase 1)
- DENND2D (DENN domain containing 2D)
- TMEM50A (transmembrane protein 50A)
- TXNRD1 (thioredoxin reductase 1)
- VPS28 (VPS28 subunit of ESCRT-I)
- RFNG (RFNG O-fucosylpeptide 3-beta-N-acetylglucosaminyltransferase)
- PTPN12 (protein tyrosine phosphatase non-receptor type 12)
- TBPL1 (TATA-box binding protein like 1)
- PSMB8 (proteasome 20S subunit beta 8)
- IER3 (immediate early response 3)
- ANO1 (anoctamin 1)
- NMU (neuromedin U)
- TWF2 (twinfilin actin binding protein 2)
- VAT1 (vesicle amine transport 1)
- HSPB1 (heat shock protein family B (small) member 1)
- AARS1 (alanyl-tRNA synthetase 1)
- TRAPPC6A (trafficking protein particle complex subunit 6A)
- CDR2L (cerebellar degeneration related protein 2 like)
- EFNA3 (ephrin A3)
- IQCC (IQ motif containing C)
- TIPARP (TCDD inducible poly(ADP-ribose) polymerase)
- INTS3 (integrator complex subunit 3)
- MMP2 (matrix metallopeptidase 2)
- PRCP (prolylcarboxypeptidase)
- AP1B1 (adaptor related protein complex 1 subunit beta 1)
- STX1A (syntaxin 1A)
- DOK7 (docking protein 7)
- EHD4 (EH domain containing 4)
- FXYD7 (FXYD domain containing ion transport regulator 7)
- P4HA2 (prolyl 4-hydroxylase subunit alpha 2)
- CYP2A13 (cytochrome P450 family 2 subfamily A member 13)
- ID2 (inhibitor of DNA binding 2)
- DNMT3A (DNA methyltransferase 3 alpha)
- DAG1 (dystroglycan 1)
- PLS1 (plastin 1)
- ADRA2C (adrenoceptor alpha 2C)
- PECR (peroxisomal trans-2-enoyl-CoA reductase)
- OSGIN1 (oxidative stress induced growth inhibitor 1)
- SPRED2 (sprouty related EVH1 domain containing 2)
- EGR1 (early growth response 1)
- MOK (MOK protein kinase)
- CCND3 (cyclin D3)
- BBC3 (BCL2 binding component 3)
- TM9SF2 (transmembrane 9 superfamily member 2)
- ATP6V0C (ATPase H+ transporting V0 subunit c)
- IGF2BP2 (insulin like growth factor 2 mRNA binding protein 2)
- ELAVL3 (ELAV like RNA binding protein 3)
- SYP (synaptophysin)
- TARBP1 (tRNA guanosine 2 -O-methyltransferase TARBP1)
- LOC122526780 (uncharacterized LOC122526780)
- SNAP29 (synaptosome associated protein 29)
- TNFRSF21 (TNF receptor superfamily member 21)
- FPGS (folylpolyglutamate synthase)
- BMP4 (bone morphogenetic protein 4)
- RAC2 (Rac family small GTPase 2)
- CNPY4 (canopy FGF signaling regulator 4)
- BORCS6 (BLOC-1 related complex subunit 6)
- EMX2 (empty spiracles homeobox 2)
- MORN1 (MORN repeat containing 1)
- TUFM (Tu translation elongation factor, mitochondrial)
- RIPK4 (receptor interacting serine/threonine kinase 4)
- NIT1 (nitrilase 1)
- HDAC7 (histone deacetylase 7)
- ZNF205 (zinc finger protein 205)
- FKBPL (FKBP prolyl isomerase like)
- GPR162 (G protein-coupled receptor 162)
- DYNC1I2 (dynein cytoplasmic 1 intermediate chain 2)
- BAMBI (BMP and activin membrane bound inhibitor)
- MAST3 (microtubule associated serine/threonine kinase 3)
- CCDC71 (coiled-coil domain containing 71)
- DOHH (deoxyhypusine hydroxylase)
- IFT57 (intraflagellar transport 57)
- RUSC2 (RUN and SH3 domain containing 2)
- RSU1 (Ras suppressor protein 1)
- NKRF (NFKB repressing factor)

Decreased expression (140):
CD320, ADI1, ISOC1, TCERG1, NFKBIA, TCTN1, TATDN2, CDK1, ZMIZ1, SLC5A6, NGRN, PSMG1, SUV39H1, CCNA2, ATF5, CCNB2, LOC124907782, NUP85, GLOD4, FAIM, PGM1, LRRC41, SACM1L, RPIA, KDM3A,
TLCD3A, KEAP1, SOAT2, ZNF586, RRAGA, DNAJA3, CPNE3, PLK1, PCNA, ECH1, ITGAE, RPS4Y1, ICAM3, BCL7B, PARP1, LDHD, HADH, POLE2, NNT, HMGCS1, GTPBP8, TM9SF3, TOR1A, PPP2R3C, NFIL3,
PCCB, CDC25A, PUF60, CDC25B, USP1, CHEK1, SPAG4, MAPK13, PLEKHJ1, ZBTB35, MRPS30, ARAF, CNDP2, CDK7, RGS2, DERA, GNPDA1, PLOD3, CASC3, STAMBP, LAGE3, PHF2, SLC7A5, ZW10, RELB,
HSD17B11, CRYZ, RCC1L, MYBL2, RBM15B, ANXA7, ZC3H14, AURKA, BARD1, PPP1R8, NUP62, FXN, CEP55, KIF15, SPAG7, SLC35B1, IDE, FOXM1, TMEM97, EAPP, PCBD1, FOSL1, TIMELESS, HMGCR, RABGEF1,
POLR1A, CDK4, MRPS16, ELAC2, UBE2C, ACOT2, EXO1, KIF11, PSRC1, CDKN1B, PYGM, DHX29, ZNF426, DNM1L, NIPSNAP2, ASCC3, CELF2, TPM1, PTHLH, BIRC5, ZNF134, CAB39, KDM5D, RPH3AL, FBXO7,
KRCC1, ATMIN, HJURP, PBX3, PDPN, THBS4, SPATA20, ZNF211, LYRM1, CDCA8, VAV3, TTK, SMC4, PARPBP, EVI2B
